# LJP008 HCC515 24H-PD-0325901-3.33

Organism: Homo sapiens
Source: Enrichr library LINCS L1000 Chem Pert
Set type: genes differentially expressed after treatment with a drug or compound
Resource: https://clue.io/

Up-regulated or higher (121):
AAMDC, ABHD4, ACP3, ADD3, ADRB2, AKR1C1, AKR1C2, ALCAM, AMACR, ANXA4, ARHGAP29, ARMCX3, ATP6V0E1, BLVRA, BNIP3, BPIFA1, C3, C5, CAPN1, CASP7, CDKN1B, CETN2, CFB, CFI, CLGN,
CLNS1A, CP, CSTB, CTNNA1, CTSA, CYB5A, CYP1A1, DAB2, DEFB1, DHCR24, DHRS7, DNAJB2, DPP4, DYNLRB1, EFNA1, ELOVL5, ERBB2, FGA, FGB, FGG, FLRT3, FXYD2, GAB2, GATM, GOLPH3,
H1-0, H2AC6, H2BC5, HBB, HGD, HLA-DRB1, HMGCS1, HMOX1, HSPB1, HTATIP2, IDH1, INHBB, JUP, KDM3A, LAMP2, LCN2, LEPROT, MAGED2, MAPT, MGST3, MSLN, MTSS1, MUC1, MVP, MXI1,
NDRG1, NEBL, NFIL3, NUPR1, PDZD2, PDZK1IP1, PECR, PGGHG, PIK3R3, PKP2, PON2, PPL, PRSS23, RAB6A, RETREG1, RHOB, RHOQ, S100A10, SCARB1, SCN3A, SCNN1A, SERPINA3, SGMS1, SLC34A2, SLPI,
SORD, SPINT1, SPON2, SYBU, SYNE2, TACSTD2, THSD7A, TM7SF2, TMEM59, TPP1, TSC22D1, TSPAN13, TTC39A, UCP2, UGDH, VAT1, VAV3, VPS13C, VTCN1, WFDC2, XBP1

Down-regulated or lower (135):
- AK4 (adenylate kinase 4)
- APOBEC3B (apolipoprotein B mRNA editing enzyme catalytic subunit 3B)
- ASF1B (anti-silencing function 1B histone chaperone)
- BDH1 (3-hydroxybutyrate dehydrogenase 1)
- BIRC5 (baculoviral IAP repeat containing 5)
- BUB1 (BUB1 mitotic checkpoint serine/threonine kinase)
- CCDC85B (coiled-coil domain containing 85B)
- CCL2 (C-C motif chemokine ligand 2)
- CCNA2 (cyclin A2)
- CCND1 (cyclin D1)
- CD83 (CD83 molecule)
- CDC20 (cell division cycle 20)
- CDC25A (cell division cycle 25A)
- CDC45 (cell division cycle 45)
- CDC6 (cell division cycle 6)
- CDCA4 (cell division cycle associated 4)
- CDK1 (cyclin dependent kinase 1)
- CDK4 (cyclin dependent kinase 4)
- CENPU (centromere protein U)
- CHIC2 (cysteine rich hydrophobic domain 2)
- CHST2 (carbohydrate sulfotransferase 2)
- CKS2 (CDC28 protein kinase regulatory subunit 2)
- CLC (Charcot-Leyden crystal galectin)
- CXCL14 (C-X-C motif chemokine ligand 14)
- CXCL9 (C-X-C motif chemokine ligand 9)
- CYP27B1 (cytochrome P450 family 27 subfamily B member 1)
- CYTL1 (cytokine like 1)
- DBF4 (DBF4-CDC7 kinase regulatory subunit)
- DSCC1 (DNA replication and sister chromatid cohesion 1)
- DTL (denticleless E3 ubiquitin protein ligase adapter)
- DUSP2 (dual specificity phosphatase 2)
- DUSP4 (dual specificity phosphatase 4)
- DUSP6 (dual specificity phosphatase 6)
- EIF4A1 (eukaryotic translation initiation factor 4A1)
- ENC1 (ectodermal-neural cortex 1)
- ENPP2 (ectonucleotide pyrophosphatase/phosphodiesterase 2)
- ETV1 (ETS variant transcription factor 1)
- ETV5 (ETS variant transcription factor 5)
- EZH2 (enhancer of zeste 2 polycomb repressive complex 2 subunit)
- FABP5 (fatty acid binding protein 5)
- FANCG (FA complementation group G)
- FANCI (FA complementation group I)
- FEN1 (flap structure-specific endonuclease 1)
- FOSL1 (FOS like 1, AP-1 transcription factor subunit)
- FST (follistatin)
- FXYD6 (FXYD domain containing ion transport regulator 6)
- GEM (GTP binding protein overexpressed in skeletal muscle)
- GINS1 (GINS complex subunit 1)
- GINS2 (GINS complex subunit 2)
- GNG11 (G protein subunit gamma 11)
- H2AX (H2A.X variant histone)
- H4C3 (H4 clustered histone 3)
- HBEGF (heparin binding EGF like growth factor)
- HELLS (helicase, lymphoid specific)
- HEPH (hephaestin)
- HMGB1 (high mobility group box 1)
- HMGB2 (high mobility group box 2)
- HNRNPL (heterogeneous nuclear ribonucleoprotein L)
- HOPX (HOP homeobox)
- HSD17B2 (hydroxysteroid 17-beta dehydrogenase 2)
- IER3 (immediate early response 3)
- IGHM (immunoglobulin heavy constant mu)
- IPO13 (importin 13)
- KIF18B (kinesin family member 18B)
- KIF20A (kinesin family member 20A)
- LIG1 (DNA ligase 1)
- LMNB1 (lamin B1)
- LMO4 (LIM domain only 4)
- MAD2L1 (mitotic arrest deficient 2 like 1)
- MCM10 (minichromosome maintenance 10 replication initiation factor)
- MCM2 (minichromosome maintenance complex component 2)
- MCM3 (minichromosome maintenance complex component 3)
- MCM4 (minichromosome maintenance complex component 4)
- MCM5 (minichromosome maintenance complex component 5)
- MCM6 (minichromosome maintenance complex component 6)
- MCM7 (minichromosome maintenance complex component 7)
- MELK (maternal embryonic leucine zipper kinase)
- MGP (matrix Gla protein)
- MTHFD1 (methylenetetrahydrofolate dehydrogenase, cyclohydrolase and formyltetrahydrofolate synthetase 1)
- MTHFD2 (methylenetetrahydrofolate dehydrogenase (NADP+ dependent) 2, methenyltetrahydrofolate cyclohydrolase)
- MYBL1 (MYB proto-oncogene like 1)
- MYC (MYC proto-oncogene, bHLH transcription factor)
- NAV3 (neuron navigator 3)
- NFIB (nuclear factor I B)
- NOLC1 (nucleolar and coiled-body phosphoprotein 1)
- NOP56 (NOP56 ribonucleoprotein)
- OLFM1 (olfactomedin 1)
- PADI2 (peptidyl arginine deiminase 2)
- PCLAF (PCNA clamp associated factor)
- PCNA (proliferating cell nuclear antigen)
- PDGFRA (platelet derived growth factor receptor alpha)
- PDLIM3 (PDZ and LIM domain 3)
- PHLDA1 (pleckstrin homology like domain family A member 1)
- PHLDA2 (pleckstrin homology like domain family A member 2)
- PLAC8 (placenta associated 8)
- PLK1 (polo like kinase 1)
- PMP22 (peripheral myelin protein 22)
- POLE2 (DNA polymerase epsilon 2, accessory subunit)
- PPAT (phosphoribosyl pyrophosphate amidotransferase)
- PRIM1 (DNA primase subunit 1)
- PRSS3 (serine protease 3)
- PSRC1 (proline and serine rich coiled-coil 1)
- PTGDS (prostaglandin D2 synthase)
- RAB20 (RAB20, member RAS oncogene family)
- RAD21 (RAD21 cohesin complex component)
- RANBP1 (RAN binding protein 1)
- RFC2 (replication factor C subunit 2)
- RFC3 (replication factor C subunit 3)
- RNF138 (ring finger protein 138)
- RRM1 (ribonucleotide reductase catalytic subunit M1)
- RRM2 (ribonucleotide reductase regulatory subunit M2)
- SFRP1 (secreted frizzled related protein 1)
- SLC20A1 (solute carrier family 20 member 1)
- SLC24A3 (solute carrier family 24 member 3)
- SOX9 (SRY-box transcription factor 9)
- SPRY2 (sprouty RTK signaling antagonist 2)
- SRSF2 (serine and arginine rich splicing factor 2)
- SRSF6 (serine and arginine rich splicing factor 6)
- STX1A (syntaxin 1A)
- SUV39H1 (SUV39H1 histone lysine methyltransferase)
- SYNCRIP (synaptotagmin binding cytoplasmic RNA interacting protein)
- TFDP1 (transcription factor Dp-1)
- TIMELESS (timeless circadian regulator)
- TMEM158 (transmembrane protein 158)
- TMEM97 (transmembrane protein 97)
- TMX1 (thioredoxin related transmembrane protein 1)
- TOP2A (DNA topoisomerase II alpha)
- TRIP13 (thyroid hormone receptor interactor 13)
- TSPAN4 (tetraspanin 4)
- TYMS (thymidylate synthetase)
- UNG (uracil DNA glycosylase)
- UPP1 (uridine phosphorylase 1)
- WEE1 (WEE1 G2 checkpoint kinase)
- YKT6 (YKT6 vesicular SNARE protein)
- ZWINT (ZW10 interacting kinetochore protein)
